Set: Transcriptomics-Based Repurposing Drugs Sorafenib-Resistant GSE113005 1
Species: Homo sapiens
Database: Enrichr library RNAseq Automatic GEO Signatures Human
Study: GSE113005
Set type: genes differentially expressed between conditions of a GEO RNA-seq study

Up-regulated or higher (250):
A2M, ABCC2, ABCC3, ABCC6, ABCC6P1, ACSF2, ACSS2, ACY1, ADI1, AGFG2, AGR2, AKR1C1, AKR1C2, AKR1C3, ALDH1A1, ALDH3B1, ALDH6A1, AMBP, ANKRD13A, ANKRD13C-DT, ANKS1B, ANPEP, ANXA4, APOA1, APOA4,
APOC3, AQP3, AQP7, ARRB1, AURKA, BBS1, BBS12, BCL2L11, BKGD, BRD8, BTG1, C1orf115, C2orf72, CA2, CABLES1, CACNA1G, CALCOCO1, CALM3, CASTOR3P, CAT, CCDC34, CCDC69, CCNJL, CDC14B, CDC42EP4,
CDX2, CEBPA, CGN, CH507-42P11.8, CHDH, CIDEB, CLSTN3, CLTCL1, CNTN1, COL4A5, COL4A6, COPG1, CPS1, CPT1A, CREB3L3, CSGALNACT1, CTSA, CYP1A1, CYP3A5, DAPK1, DCAF11, DENND3, DHRS1, DIO2, DNAH1,
DOK4, DPYSL3, DUSP4, ECM2, ERBB3, F10, F2RL1, F5, FABP3, FAM114A1, FAXDC2, FGA, FGFR3, FMO5, FST, FTL, FZD4, GALM, GAMT, GLMP, GLUL, GLYCTK, GOLGA2P5, GOLGA8A, GSDMB,
GSTA1, GSTA2, GSTA4, GTF2IP4, H1-2, H2AC6, H2BC5, HAL, HDAC6, HEXIM1, HGD, HMGB3, HMGCL, HMGCS2, HNF4A, HOXC10, HSD17B14, IDI1, IL6R, INKA2, IQCN, ITM2B, JADE1, KANK1, KIF12,
KLB, KLC4, KLHL13, KSR1, LANCL1, LGALS2, LGR4, LGR5, LGSN, LIPC, LRP1, MAGED2, MAOB, MEGF6, MISP, MLXIPL, MTMR11, MUC13, MYO18A, MYO1E, MYORG, NHERF1, NHERF4, NID2, NIPSNAP1,
NR2F2, NR4A2, NR5A2, OAT, PAH, PALLD, PARM1, PBLD, PBX1, PBXIP1, PC, PDE4DIP, PDE7B, PDK4, PDZK1, PEBP1, PEG10, PGPEP1, PIEZO2, PLAAT3, PLAAT5, PLCXD3, PLEKHA2, PLEKHG6, PRKAR1A,
PTGES, PTGIS, PTP4A1, PTPRH, PZP, RAB17, RAB37, RANBP9, RASL11A, RBM47, RGN, RHBG, RHOU, RNF19A, RP1-152L7.5, RPS6KA3, SAT2, SATB1, SCARA5, SELENOP, SEMA4G, SEMA6A, SERPINA5, SERPIND1, SERPINF2,
SGK2, SH3RF2, SIK2, SIRT2, SLC23A2, SLC25A20, SLC25A42, SLC39A14, SLC39A5, SLC40A1, SLC7A2, SLCO2B1, SMLR1, SORD, SOS1, SPINT1, SPTLC3, STAT2, STAT6, SUMF2, SUOX, SYT1, SYTL5, TAB3, TBX3,
TESC, TF, THRB, TJP3, TM4SF1, TM7SF2, TMEM86B, TMT1A, TOB1, TP53INP2, TPP1, TRIM66, TROAP, TSC22D3, UBE2H, UGT2B15, UNC13B, USH1C, VIL1, VSNL1, VWA7, WDR91, YPEL3, ZFYVE19, ZNF618

Down-regulated or lower (250):
PHGDH, ENO1, ADAMTS9, IL4R, CTH, SLC25A37, CCN2, MICAL2, SGK1, STC2, FEN1, EIF4EBP1, LOX, NME1, E2F1, SLC1A4, ITGA2, EHF, DKC1, FRMD6, DRAM1, TGFB2, GALNT10, FBN2, NUCLEOLIN,
NAA50, MCMBP, TAGLN, NAA15, RRM2, ENO2, SLC38A2, APOL6, CSRP1, CD44, TCOF1, TGM2, URB2, MCM4, LARP6, UPP1, MGAM, NIBAN1, NUAK1, MCL1, TARS1, MCM6, CXCL5, NCOA7, THBS1,
SPRY4, HIF1A, P3H2, LOXL2, CREB5, ICAM1, CCL20, CXCL2, STRIP2, VIM, LMCD1, MARS1, CD47, DENND2A, MTHFD1L, EPHA2, CDC45, HEG1, RAB3B, ABLIM3, XPO5, OGFRL1, TNIP3, TWNK, TNFAIP3,
MCM5, UNG, SLC7A1, EPAS1, TBL1XR1, PCNA, ABLIM1, NCF2, SERPINE1, TUBB2B, SOD2, AARS1, CSF1, FSTL1, PVR, RAB8B, MTHFD2, CDCA7, HILPDA, CEBPG, OSMR, USP31, BHLHE40, CCDC86, AKNA,
FAM111B, ALDH1L2, GPATCH4, NRCAM, DDX21, CHAC1, NLN, SLC38A1, SDC4, CDC6, LIF, KIRREL1, GARS1, TNFRSF12A, SHMT2, FNDC3B, RANBP1, PIM2, BEND3, MCM3, CDC25A, PRKDC, ENC1, IARS1, IL15RA,
NES, ASNS, GADD45A, IGFBP3, FHL2, OSGIN2, AFAP1L1, MMS22L, STOM, NNMT, MYO18B, NOP16, CTPS1, AEN, DDIT4, INHBA, VLDLR, DUSP6, LDLR, UBASH3B, NFE2L3, MCM2, VNN3P, RSL24D1, TEAD4,
LRP8, TNFAIP8, IL1RAP, YARS1, ACSL1, BCAT1, DTL, INHBE, PAPPA, TAGLN2, AC013461.1, CBS, BMAL2, HCAR3, SLC20A1, ERRFI1, MCM10, ARFGEF3, PALM2AKAP2, UCK2, E2F7, RAB27B, XPOT, HDAC9, SPRED2,
ANKRD1, DSE, SARS1, KRT18, TYMS, RRP12, KRT8, JDP2, CCND1, PDK1, CLSPN, SLC1A5, RFC3, ETV5, NFKBIZ, SLC39A8, CXCL3, LRP12, NOLC1, SLC6A9, POLR1G, IPO5, KIF21B, POLR1B, NARS1,
MAP1B, TEX15, EGLN3, ATF3, JCAD, NPPB, HK1, CARS1, SH3BP2, GJA1, RCN1, CXCL1, PNMA2, C19orf48P, PFKFB3, GRK3, IER3, PSAT1, MCM7, RNF144B, PDCD11, ETV1, UHRF1, SLC43A3, SLC2A1,
MBNL2, SCN9A, CXCL8, DCBLD2, CLDN1, SOCS3, TRIB3, GTPBP2, HMGA2, FOSL1, IDS, GINS2, SLC7A11, LIMK2, HSD17B12, ETS1, BICC1, TNC, NOP14, PCK2, EXO1, CHST11, IFRD1, BCL2L1, PTGS2
